Organism: Homo sapiens
Source: Enrichr library LINCS L1000 Chem Pert
Set type: genes differentially expressed after treatment with a drug or compound
Resource: https://clue.io/

Up-regulated or higher (52):
- KRT5 (keratin 5)
- MAPKAPK5-AS1 (MAPKAPK5 antisense RNA 1)
- EPN2 (epsin 2)
- CSF1 (colony stimulating factor 1)
- CIB2 (calcium and integrin binding family member 2)
- ENSA (endosulfine alpha)
- ERLIN1 (ER lipid raft associated 1)
- PRKCH (protein kinase C eta)
- AURKA (aurora kinase A)
- CNTN1 (contactin 1)
- OSER1 (oxidative stress responsive serine rich 1)
- CDHR1 (cadherin related family member 1)
- MBNL1 (muscleblind like splicing regulator 1)
- RFPL2 (ret finger protein like 2)
- PKLR (pyruvate kinase L/R)
- PLXNA1 (plexin A1)
- RITA1 (RBPJ interacting and tubulin associated 1)
- CRY2 (cryptochrome circadian regulator 2)
- CCKBR (cholecystokinin B receptor)
- C5 (complement C5)
- SUV39H1 (SUV39H1 histone lysine methyltransferase)
- G6PC2 (glucose-6-phosphatase catalytic subunit 2)
- CASP6 (caspase 6)
- RFX1 (regulatory factor X1)
- EPAS1 (endothelial PAS domain protein 1)
- SLC38A7 (solute carrier family 38 member 7)
- ANGPT2 (angiopoietin 2)
- PDE4DIP (phosphodiesterase 4D interacting protein)
- PHGDH (phosphoglycerate dehydrogenase)
- CHRM2 (cholinergic receptor muscarinic 2)
- AMPD2 (adenosine monophosphate deaminase 2)
- MELK (maternal embryonic leucine zipper kinase)
- STUB1 (STIP1 homology and U-box containing protein 1)
- ATP6V1E1 (ATPase H+ transporting V1 subunit E1)
- JUN (Jun proto-oncogene, AP-1 transcription factor subunit)
- PAGR1 (PAXIP1 associated glutamate rich protein 1)
- CCL25 (C-C motif chemokine ligand 25)
- BECN1 (beclin 1)
- IGHM (immunoglobulin heavy constant mu)
- RAP2A (RAP2A, member of RAS oncogene family)
- HSD17B11 (hydroxysteroid 17-beta dehydrogenase 11)
- ITCH (itchy E3 ubiquitin protein ligase)
- AIF1 (allograft inflammatory factor 1)
- PRKAG2 (protein kinase AMP-activated non-catalytic subunit gamma 2)
- RPA2 (replication protein A2)
- CRTAP (cartilage associated protein)
- ATP5MG (ATP synthase membrane subunit g)
- CRB1 (crumbs cell polarity complex component 1)
- CD1C (CD1c molecule)
- FRS3 (fibroblast growth factor receptor substrate 3)
- ATP11B (ATPase phospholipid transporting 11B (putative))
- DHRS7 (dehydrogenase/reductase 7)

Down-regulated or lower (49):
- ACOX1 (acyl-CoA oxidase 1)
- ADAR (adenosine deaminase RNA specific)
- ADCY2 (adenylate cyclase 2)
- AFF1 (ALF transcription elongation factor 1)
- APOOL (apolipoprotein O like)
- ARID5B (AT-rich interaction domain 5B)
- ATXN2L (ataxin 2 like)
- AVIL (advillin)
- BBS10 (Bardet-Biedl syndrome 10)
- BCAP29 (B cell receptor associated protein 29)
- BDH2 (3-hydroxybutyrate dehydrogenase 2)
- BIN3-IT1 (BIN3 intronic transcript 1)
- BMP7 (bone morphogenetic protein 7)
- CACNB2 (calcium voltage-gated channel auxiliary subunit beta 2)
- CHIC2 (cysteine rich hydrophobic domain 2)
- CLPP (caseinolytic mitochondrial matrix peptidase proteolytic subunit)
- DUT (deoxyuridine triphosphatase)
- DYRK2 (dual specificity tyrosine phosphorylation regulated kinase 2)
- EFCAB11 (EF-hand calcium binding domain 11)
- EIF1AX (eukaryotic translation initiation factor 1A X-linked)
- EPAS1 (endothelial PAS domain protein 1)
- G3BP1 (G3BP stress granule assembly factor 1)
- GABRG2 (gamma-aminobutyric acid type A receptor subunit gamma2)
- GFAP (glial fibrillary acidic protein)
- HAVCR1 (hepatitis A virus cellular receptor 1)
- HTR5A (5-hydroxytryptamine receptor 5A)
- JPT2 (Jupiter microtubule associated homolog 2)
- KIF18B (kinesin family member 18B)
- LSM14A (LSM14A mRNA processing body assembly factor)
- MFSD1 (major facilitator superfamily domain containing 1)
- NEU2 (neuraminidase 2)
- NFIB (nuclear factor I B)
- NPRL3 (NPR3 like, GATOR1 complex subunit)
- NRG1 (neuregulin 1)
- PAK4 (p21 (RAC1) activated kinase 4)
- PPIE (peptidylprolyl isomerase E)
- PTPRJ (protein tyrosine phosphatase receptor type J)
- PYGL (glycogen phosphorylase L)
- RABEPK (Rab9 effector protein with kelch motifs)
- TMEM50A (transmembrane protein 50A)
- UGGT1 (UDP-glucose glycoprotein glucosyltransferase 1)
- WASHC4 (WASH complex subunit 4)
- ZNF783 (zinc finger protein 783)
- ZNF79 (zinc finger protein 79)
- ZNHIT6 (zinc finger HIT-type containing 6)
- ZSCAN12 (zinc finger and SCAN domain containing 12)
- ZSCAN16 (zinc finger and SCAN domain containing 16)
- ZYX (zyxin)
- ZZEF1 (zinc finger ZZ-type and EF-hand domain containing 1)

Gene list: CPD002 PC3 6H-geldanamycin-10.0
